CPC019 PC3 24H-BRD-K53610452-10.0
Homo sapiens, Enrichr library LINCS L1000 Chem Pert

Set type: genes differentially expressed after treatment with a drug or compound
Resource: https://clue.io/

Up-regulated or higher (43):
- ACSF2 (acyl-CoA synthetase family member 2)
- ACTG1 (actin gamma 1)
- BATF (basic leucine zipper ATF-like transcription factor)
- BCKDHB (branched chain keto acid dehydrogenase E1 subunit beta)
- BCR (BCR activator of RhoGEF and GTPase)
- CADM4 (cell adhesion molecule 4)
- CYP51A1 (cytochrome P450 family 51 subfamily A member 1)
- DMWD (DM1 locus, WD repeat containing)
- DYRK1B (dual specificity tyrosine phosphorylation regulated kinase 1B)
- EDA2R (ectodysplasin A2 receptor)
- EFCAB11 (EF-hand calcium binding domain 11)
- EIF1AX (eukaryotic translation initiation factor 1A X-linked)
- EPAS1 (endothelial PAS domain protein 1)
- FRMPD4 (FERM and PDZ domain containing 4)
- KRT19P2 (keratin 19 pseudogene 2)
- LDB3 (LIM domain binding 3)
- LDLRAP1 (low density lipoprotein receptor adaptor protein 1)
- MAP2K2 (mitogen-activated protein kinase kinase 2)
- MEIS3P1 (Meis homeobox 3 pseudogene 1)
- MT1G (metallothionein 1G)
- MTMR7 (myotubularin related protein 7)
- NALF1 (NALCN channel auxiliary factor 1)
- NBR1 (NBR1 autophagy cargo receptor)
- NCR3 (natural cytotoxicity triggering receptor 3)
- NQO2 (N-ribosyldihydronicotinamide:quinone dehydrogenase 2)
- PKLR (pyruvate kinase L/R)
- PLSCR2 (phospholipid scramblase 2)
- PRKCI (protein kinase C iota)
- REEP4 (receptor accessory protein 4)
- RFPL2 (ret finger protein like 2)
- RGS5 (regulator of G protein signaling 5)
- RPA1 (replication protein A1)
- RPL18 (ribosomal protein L18)
- SLC29A1 (solute carrier family 29 member 1 (Augustine blood group))
- SOX11 (SRY-box transcription factor 11)
- SSTR3 (somatostatin receptor 3)
- TAOK2 (TAO kinase 2)
- TEAD3 (TEA domain transcription factor 3)
- TGFBR2 (transforming growth factor beta receptor 2)
- ULK2 (unc-51 like autophagy activating kinase 2)
- WNT7A (Wnt family member 7A)
- WSB2 (WD repeat and SOCS box containing 2)
- XK (X-linked Kx blood group antigen, Kell and VPS13A binding protein)

Down-regulated or lower (48):
- ACTB (actin beta)
- ADAMTS2 (ADAM metallopeptidase with thrombospondin type 1 motif 2)
- ADM (adrenomedullin)
- AMZ2 (archaelysin family metallopeptidase 2)
- ANAPC5 (anaphase promoting complex subunit 5)
- ANPEP (alanyl aminopeptidase, membrane)
- ANXA11 (annexin A11)
- ARHGAP25 (Rho GTPase activating protein 25)
- ATP13A3 (ATPase 13A3)
- ATP7A (ATPase copper transporting alpha)
- ATP8B4 (ATPase phospholipid transporting 8B4 (putative))
- B3GALT1 (beta-1,3-galactosyltransferase 1)
- BCL6 (BCL6 transcription repressor)
- BLK (BLK proto-oncogene, Src family tyrosine kinase)
- BPIFA1 (BPI fold containing family A member 1)
- BZW1 (basic leucine zipper and W2 domains 1)
- C1GALT1 (core 1 synthase, glycoprotein-N-acetylgalactosamine 3-beta-galactosyltransferase 1)
- CAPRIN2 (caprin family member 2)
- CASP3 (caspase 3)
- CCN2 (cellular communication network factor 2)
- CD33 (CD33 molecule)
- CDKN1A (cyclin dependent kinase inhibitor 1A)
- CDT1 (chromatin licensing and DNA replication factor 1)
- CEP97 (centrosomal protein 97)
- CES3 (carboxylesterase 3)
- CHCHD7 (coiled-coil-helix-coiled-coil-helix domain containing 7)
- CHIC2 (cysteine rich hydrophobic domain 2)
- CNOT4 (CCR4-NOT transcription complex subunit 4)
- COL11A1 (collagen type XI alpha 1 chain)
- DDX3X (DEAD-box helicase 3 X-linked)
- DHX9 (DExH-box helicase 9)
- DUSP3 (dual specificity phosphatase 3)
- EIF4A1 (eukaryotic translation initiation factor 4A1)
- ETV7 (ETS variant transcription factor 7)
- FOXK2 (forkhead box K2)
- GABRA4 (gamma-aminobutyric acid type A receptor subunit alpha4)
- IQGAP1 (IQ motif containing GTPase activating protein 1)
- MAPKAPK2 (MAPK activated protein kinase 2)
- MYL9 (myosin light chain 9)
- PGGHG (protein-glucosylgalactosylhydroxylysine glucosidase)
- RBM15B (RNA binding motif protein 15B)
- RBM6 (RNA binding motif protein 6)
- RUVBL1 (RuvB like AAA ATPase 1)
- SYPL1 (synaptophysin like 1)
- TM9SF3 (transmembrane 9 superfamily member 3)
- TOPBP1 (DNA topoisomerase II binding protein 1)
- TPD52L2 (TPD52 like 2)
- ZNF91 (zinc finger protein 91)
